BRD-K66670355
Homo sapiens, Harmonizome dataset LINCS L1000 CMAP Chemical Perturbation Consensus Signatures

Set type: small molecule perturbation
Association: gene-small molecule associations by differential expression of gene following small molecule perturbation
Measurement: gene expression by L1000 assay

Increased expression (40):
PAFAH1B1, WASHC4, SVIL, LDHA, PGK2, FRS2, EIF5, AURKC, CDC42SE1, MKKS, CDC42, ACTL7A, MECP2, ZDHHC6, ACACB, CNOT2, TFDP2, HPS1, VRK3, HBE1, CYTH2, ZNF23, TBC1D22A, MTHFR, FUT2,
YWHAH-AS1, SPEN, GAS6, DIDO1, PAFAH1B3, PRRC2C, CTNNB1, FAM153A, SLC27A3, CATSPERZ, NRTN, OVOL1, GNG4, PHACTR4, FMO2

Decreased expression (63):
SYNGR3, PCDHA2, TLR4, CLEC2D, RPL36AL, OR2B6, ANKRD26, PUF60, LILRB4, MYL5, AGTR2, ZNF556, FLI1, TNFRSF11A, IGBP1, SOSTDC1, ELP3, NEURL1, DDO, ATF7, CCR3, DLG4, CUTA, MRPS18C, FBXO4,
ZNF749, FGFR2, MEF2C, LINC01565, STYXL1, GMPR2, ACTMAP, FCER1A, DERA, BCAT1, SLFN12, ZNF208, TIMELESS, IFNA6, ACSM3, SLC66A1, ZNF155, APAF1, NENF, SLC26A6, NECAB2, SPIN2A, KRT83, SERGEF, UNC13A,
DPH5, IFNAR2, ZNF682, RIPPLY3, RPL38, TLR2, PROP1, RFXANK, ASPSCR1, RPS6, CMKLR1, FBXO11, TBX6
